Gene list: CPC008 HT29 6H-BRD-K05549170-10.0
Species: Homo sapiens
Database: Enrichr library LINCS L1000 Chem Pert
Set type: genes differentially expressed after treatment with a drug or compound
Resource: https://clue.io/

Up-regulated or higher (84):
ACRV1 AHNAK ANKRA2 ANKRD12 ASB4 ASCC1 ASF1A ATG9A ATP5F1D B4GALT4 C1QA C1QB C2orf68 CAPG CAPZA2 CBFA2T2 CCHCR1 CCL5 CD81 CD84 CHI3L1 CIAO3 CLN3 CNTN1 CPM
CREB3L1 CSH1 CSN2 DCAF11 DDX31 DEGS1 DIPK2B DNAI2 DOP1A DTNA ENDOU ENSA EP300 EPS8L1 FBXW4 FN1 FOXN1 GCNT2 GPR173 HAVCR1 HEATR1 HEBP1 HLF HLTF HUS1
IFNA2 IGFBP1 IL6ST INF2 ITCH ITGA2 ITGA2B KCND3 LAMB4 LOC100508797 LPCAT4 MVB12B NEU2 NFIB NOP14-AS1 NPAS1 NPR2 NR0B1 NR0B2 NUSAP1 OGT PGRMC1 PHGDH PREPL RBMX
SHTN1 STUM SYNRG TGM3 TIPARP ZBTB38 ZBTB39 ZNF148 ZNF16

Down-regulated or lower (86):
ABCC6, ACRV1, ADNP, ADO, AHI1, APP, APPBP2, ARNT2, BEX4, BNIP3L, C10orf95, CALM1, CAPRIN1, CAPZB, CASP6, CCR3, CDK1, COG7, CPNE6, CREBZF, CREM, CYLD, CYP2C9, DAPK3, DDX3X,
DLG5, DNAI1, DR1, EHD3, EIF1, ELAVL1, EPB41L1, FAM13A, FKBP2, FKBPL, G0S2, GPATCH3, GRIK1, H2BC14, H3C8, HACL2, HDGFL3, HGD, IARS2, IDS, IGF1R, IL4R, ITGB3, ITIH4, JADE2,
KAT7, KAZN, KCNF1, KHDRBS3, LAGE3, MAMLD1, NHLRC2, NPRL2, NR1I2, NR2F6, NUP93, OSGIN1, OXSM, PCM1, PMP22, PMPCA, PNLIPRP2, PPP1R17, PRG4, PRR15L, PRY, PSMA7, RABEPK, RHOV, SLC35A1,
TBC1D15, TCERG1, TCF20, TDRD3, TFDP1, TRIB1, TRPM3, WDR83OS, XK, ZSCAN18, ZSCAN2
